# TAK-733_NCI-H661

Organism: Homo sapiens
Source: Harmonizome dataset Tahoe Therapeutics Tahoe 100M Perturbation Atlas
Set type: drug perturbation
Association: gene-drug perturbation associations by differential expression of gene following drug perturbation
Measurement: gene expression by RNA-seq

TAK-733 perturbation in NCI-H661 cell line (Tahoe Therapeutics)

Increased expression (100):
CDH6 HDAC9 EEF2 COL11A1 DST PCLO IMMP2L CTNNA2 CADM2 SEMA3C PABPC1 ADGRV1 SAMD4A RASAL2 RERE MACF1 APP SLIT2 ZFAND3 MYH9 SUPT5H TENM3 WDR43 USP25 MYO10
PRKDC NFAT5 COL5A2 HSPA9 PARD3B ZEB2 LAMC1 ARID1A PRRC2C TRIO ANK2 GULP1 DDAH1 MDN1 ENAH RBM20 NTM SEMA3A NONO NCAM2 VPS13B ANKRD33B ARID1B TTC28 SF3B1
SMYD3 ADGRL2 IGF2BP3 EEF1A1 PUM1 SMG1 ZNF292 ZFHX4 KMT2D DLG1 RPL3 WSB1 HMCN1 FNDC3B OSBPL10 FOXP2 SRRM2 APLP2 NHSL1 LRRC4C EPRS1 EIF4G3 GARS1 TSC22D2 GPC3
LOC112694756 PUM2 FUS TFRC SEMA3D TRPS1 ZNF217 KMT2C WWC2 CSNK1A1 ATXN2 PDIA6 PGAP1 LRPPRC SHROOM3 CHD7 SRPK2 PICALM HIVEP2 DYRK1A GSE1 BRD2 DIDO1 CLTC SARS1

Decreased expression (100):
VIM, TMSB10, PTMA, TOP2A, NUCKS1, HSP90AA1, GAPDH, DEK, CENPF, NFKBIA, FTL, HMGB1, TPT1, ARL6IP1, B2M, KDM5B, ERO1A, RTN4, RPLP1, UBC, ISG15, SMC4, GNAS, BBX, RPL31,
COL3A1, TAX1BP1, DSTN, RPS16, RPS24, AHNAK, PFN1, PCBP2, POTEF, G2E3, PRR11, MARCKS, EMP1, RBM25, CENPE, TPX2, ATP5F1B, BAZ1A, MDK, RPLP2, MKI67, CKAP2, CALM2, UQCRB, NPM1,
RPS25, RPL35A, RPS27A, NAP1L1, RSF1, UBE2B, S100A10, RPL34, GPX4, CTNNA1, HMGA1, NDRG1, PRR16, RPL28, SGO2, RLF, ASPH, HSPA5, MRPS6, MORF4L2, HSP90B1, TUBA1B, HSPB1, TPM4, COL1A2,
CBX3, TBC1D12, NUSAP1, NAMPT, MRPS30, KHDRBS1, FOXO3, VDAC1, CNRIP1, ASTN2, SERF2, PNISR, BRDT, ARPC5, DEPDC1, MORF4L1, RHOA, SCLT1, CD55, FOXC1, ARHGAP15, PCDH9, PDXDC1, DLGAP5, RPS13
